MSGN1 OE MOUSE GSE29848 CREEDSID GENE 1629
Mus musculus, Enrichr library TF Perturbations Followed by Expression

Study: GSE29848
Set type: genes differentially expressed after knockdown, knockout, mutation or overexpression of the named gene
Resource: http://www.ncbi.nlm.nih.gov/geo/

Up-regulated or higher (195):
Abracl, Actn1, Aldoa, Ap3s1, Atp5if1, Atp5pb, Atp5pd, Atp5po, Bex1, Bnip3, Btf3, Cacybp, Calm2, Calr, Cbr3, Cct2, Cd24a, Cd9, Cdh1, Cdkn1c, Cks1b, Cldn4, Cnbp, Cog7, Cotl1,
Cox5a, Cox6c, Cox7a2, Coxfa4, Cripto, Csnk1a1, Cyb5a, Cyrib, Dact1, Ddx3x, Ddx5, Dek, Dhx15, Dhx9, Dll1, Dll3, Dpysl2, Dusp6, Dusp9, Eef1b2, Eif3i, Eif4g2, Eif5a, Epas1, Epha4,
Ero1a, Ezh2, F2r, Fabp7, Fkbp3, Flnb, Fnbp1l, Fstl1, Fth1, Gdi2, Cycs, Gng10, H2az1, H3f3a, Haus3, Hes6, Hint1, Hmgb2, Hmgn1, Hmgn5, Hprt1, Hsp90b1, Hspa5, Id1, Ifitm1,
Kif22, Krt8, Lbr, Ldha, Lefty2, Lonrf1, Lrrc58, Lsm5, Marcks, Mcm4, Mdh1, Mettl9, Mki67, Mrpl30, MT2A, Myadm, Myl12a, Myl6, Naca, Naf1, Ndufa1, Ndufa12, Neurod1, Nfe2l2, Nherf1,
Nnt, Nudt21, Pam16, Pcolce2, Pdcd4, Pdzrn3, Pfdn4, Pgk1, Phc2, Phlda2, Pik3cd, Pla2g10, Plcg2, Polr2k, Ppib, Ppp1cb, Prdx1, Prdx2, Prdx4, Prickle1, Prom1, Psmb4, Ptgr1, Rad17, Rad21,
Rai14, Ran, Rcn2, Romo1, Rpl10a, Rpl13a, Rpl14, Rpl15, Rpl17, Rpl18, Rpl19, Rpl22l1, Rpl26, Rpl27, Rpl32, Rpl34, Rpl35, Rpl35a, Rpl36al, Rpl36a, Rpl39, Rps10, Rps11, Rps13, Rps17, Rps20,
Rps21, Rps24, Rps27a, Rps27l, Rps28, Rps4x, Rps5, Rps7, Rps8, Sall4, Sarnp, Scpep1, Sem1, Sfxn1, Slc2a1, Smarcd2, Snhg4, Snhg6, Snrpd2, Snrpe, Snrpf, Snrpg, Snx2, Snx24, Sod1,
Sox2, Sox4, Spry2, Srm, Sycp3, Tbca, Tceal9, Tkt, Tma7, Tmem256, Tmsb4x, Tomm20, Tpi1, Trh, Tuba1a, Ube2e1, Vbp1, Wfdc2, Zbtb18

Down-regulated or lower (349):
Aamp, Acadm, Aco2, Actb, Actg1, Actn4, ADSS, Ahsa1, Ajuba, Amd1, Apex1, Apoe, Aprt, Ash2l, Asnsd1, Atf1, Atp5f1a, Atp5mk, Aurkaip1, Avpi1, Banf1, Bcat2, Bccip, Bckdhb, Bend3,
Bex3, Birc5, Bms1, Brix1, Bst2, Bud31, C1qbp, Ccn2, Ccne1, Cct3, Cct5, Cdc20, Cdc34, Cdca5, Cdk2ap1, Cfdp1, Cfl1, Chd4, Chtop, Ckap2, Cldn7, Clptm1l, Cox4i1, Csde1, Cse1l,
Csnk2b, Csrp2, Ctbp2, Ctcf, Cth, Cul4b, Cyc1, Dbf4, Dcaf13, Ddx17, Ddx39b, Dhx16, Dnaja1, Dnaja2, Dnajc7, Dnajc9, Dnmt3b, Dnmt3l, Dppa2, Dppa4, Dstn, Dynll1, Eef1a1, Ei24, Eif3b,
Eif3c, Eif3d, Eif3g, Eif3k, Eif4b, Eif4ebp1, Emb, Emg1, Enah, Enoph1, Epcam, Eras, Exosc7, Fat1, Fau, Fbxo5, Fkbp9, Fnta, Fus, G3bp1, G3bp2, Gadd45a, Gar1, Gars1, Gcsh,
Gfer, Gid8, Gldc, Glrx, Glud1, Golga7, Got1, Gps1, Gpx1, Gpx4, Grpel1, Gstp1, Gstt2, Hax1, Hnrnpc, Hnrnpf, Hnrnpu, Hnrnpul1, Hsp90aa1, Hsp90ab1, Hspb1, Hspd1, Iars1, Ier2, Ifitm3,
Irf1, Isyna1, Jarid2, Kars1, Kbtbd2, Kdm2b, Klf2, Klhdc3, Kpnb1, L1td1, Lage3, Larp1, Ldhb, Lefty1, Lgals3, Lin28a, Lmnb1, Lrrc59, Lsm4, Mak16, Mars1, Mcf2, Mcl1, Mcts1, Mdh2,
Metap1, Mid1ip1, Mkrn1, Morc1, Mrpl12, Mrpl2, Mrps18b, Mrps24, Mrps34, Msh6, Mthfd2, Mybbp1a, Nars1, Nckap1, Ndufa2, Ndufs2, Nhp2, Nme1, Noct, Nodal, Nop2, Nop58, Npm1, Nr0b1, NR1I4,
Nsfl1c, Nsun2, Nt5dc2, Nucleolin, Nudc, Nup107, Nup37, Nup62, Orc5, Otx2, Pa2g4, Pabpc4, Pabpn1, Pak1ip1, Parl, Pbdc1, Pcbp1, Pcna, Pdap1, Pdcd6, Pebp1, Pex7, Pfdn1, Pfdn6, Pfn1,
Phb2, Phf5a, Pim2, Pin1, Pisd, Pkm, Plp2, Pmm1, Pno1, Pnp, Polr1d, Polr2b, Polr2i, Polr2l, Polr2m, Pou3f1, Ppa1, Ppia, Ppid, Ppil1, Ppp1ca, Ppp4c, Pprc1, Prmt1, Prmt5,
Prpf8, Prpsap1, Psat1, Psma4, Psma7, Psmb7, Psmc5, Psmd12, Psmd14, Psmd2, Psmd4, Psmd8, Psme1, Psme2, Psmg1, Ptma, Lars1, Qdpr, Qrich1, Rab1a, Ranbp1, Rars1, Rbbp4, Rbmxl1, Rbpms2,
Rcc2, Rexo2, Rfc5, Rheb, Rhebl1, Rnf44, Rpl18a, Rpl3, Rpl7a, Rpl7l1, Rplp1, Rps12, Rps2, Rps26, Rps29, RPS4XP3, Rps6ka1, Rrn3, Ruvbl1, Ruvbl2, Rybp, S100a10, Sall2, Sars1, Sbk1,
Sdhb, Tdh, Senp3, Set, Sfr1, Sgk1, Sh3bgrl3, Shcbp1, Skil, Slc20a1, Slc27a2, Slc39a10, Slc7a3, Snap47, Snrpb, Snrpn, Snu13, Snx3, Spag7, Spc24, Sqle, Srrt, Srsf2, Ssrp1, Stmn2,
Sub1, Sugt1, Sumo2, Swi5, Taldo1, Tars1, Tbcb, Tbrg1, Tcea1, Tcfl5, Tcp1, Tdg, Tfe3, Tgif1, Timm17a, Tipin, Tjp2, Tomm40, Tomm5, Tpt1, Trim28, Tsen34, Tsr1, Tuba1b, Twf2,
Ubald2, Ubxn1, Upf3b, Uqcrc1, Uqcrfs1, Utp3, Utp4, Vcp, Vdac1, Vdac2, Wdr3, Wdr43, Wdr45b, Wdr46, Wdr74, Wdr82, Xpot, Ythdf1, Ywhah, Ywhaq, Zbtb8a, Zfp42, Zic2, Zic3
